Brimonidine_NCI-H1792
Homo sapiens, Harmonizome dataset Tahoe Therapeutics Tahoe 100M Perturbation Atlas

Brimonidine perturbation in NCI-H1792 cell line (Tahoe Therapeutics)

Set type: drug perturbation
Association: gene-drug perturbation associations by differential expression of gene following drug perturbation
Measurement: gene expression by RNA-seq

Increased expression (100):
- NAMPT (nicotinamide phosphoribosyltransferase)
- KDM2A (lysine demethylase 2A)
- PTPN12 (protein tyrosine phosphatase non-receptor type 12)
- GPRC5A (G protein-coupled receptor class C group 5 member A)
- AKAP12 (A-kinase anchoring protein 12)
- EFNA5 (ephrin A5)
- HIF1A (hypoxia inducible factor 1 subunit alpha)
- SERPINE1 (serpin family E member 1)
- FNDC3B (fibronectin type III domain containing 3B)
- PCBP2 (poly(rC) binding protein 2)
- ELL2 (elongation factor for RNA polymerase II 2)
- PITPNC1 (phosphatidylinositol transfer protein cytoplasmic 1)
- NPC1 (NPC intracellular cholesterol transporter 1)
- SIK3 (SIK family kinase 3)
- AKAP13 (A-kinase anchoring protein 13)
- CD55 (CD55 molecule (Cromer blood group))
- SMAD3 (SMAD family member 3)
- DOCK5 (dedicator of cytokinesis 5)
- IGFBP3 (insulin like growth factor binding protein 3)
- SIPA1L1 (signal induced proliferation associated 1 like 1)
- RICTOR (RPTOR independent companion of MTOR complex 2)
- ZEB2 (zinc finger E-box binding homeobox 2)
- NR3C1 (nuclear receptor subfamily 3 group C member 1)
- TGM2 (transglutaminase 2)
- HIVEP2 (HIVEP zinc finger 2)
- OSMR (oncostatin M receptor)
- RAP1B (RAP1B, member of RAS oncogene family)
- PELI1 (pellino E3 ubiquitin protein ligase 1)
- HAS2 (hyaluronan synthase 2)
- BASP1 (brain abundant membrane attached signal protein 1)
- USP34 (ubiquitin specific peptidase 34)
- SOD2 (superoxide dismutase 2)
- CTNND1 (catenin delta 1)
- ARHGAP5 (Rho GTPase activating protein 5)
- VEGFA (vascular endothelial growth factor A)
- ATP13A3 (ATPase 13A3)
- GRB10 (growth factor receptor bound protein 10)
- ATP2B4 (ATPase plasma membrane Ca2+ transporting 4)
- SREBF2 (sterol regulatory element binding transcription factor 2)
- FTH1 (ferritin heavy chain 1)
- RNF24 (ring finger protein 24)
- PPFIBP1 (PPFIB scaffold protein 1)
- RPS6KA3 (ribosomal protein S6 kinase A3)
- GPCPD1 (glycerophosphocholine phosphodiesterase 1)
- SRGAP1 (SLIT-ROBO Rho GTPase activating protein 1)
- SDK1 (sidekick cell adhesion molecule 1)
- NRP1 (neuropilin 1)
- RB1CC1 (RB1 inducible coiled-coil 1)
- ARHGEF12 (Rho guanine nucleotide exchange factor 12)
- JMJD1C (jumonji domain containing 1C)
- PALM2AKAP2 (PALM2 and AKAP2 fusion)
- PLEKHA1 (pleckstrin homology domain containing A1)
- UBE2H (ubiquitin conjugating enzyme E2 H)
- FHIP1A (FHF complex subunit HOOK interacting protein 1A)
- RAB27B (RAB27B, member RAS oncogene family)
- EDIL3 (EGF like and discoidin domains 3)
- SPRED2 (sprouty related EVH1 domain containing 2)
- RBPJ (recombination signal binding protein for immunoglobulin kappa J region)
- DAB2 (DAB adaptor protein 2)
- MAP2K1 (mitogen-activated protein kinase kinase 1)
- WWTR1 (WW domain containing transcription regulator 1)
- PTBP3 (polypyrimidine tract binding protein 3)
- TMEM165 (transmembrane protein 165)
- VMP1 (vacuole membrane protein 1)
- SNX9 (sorting nexin 9)
- PCNX1 (pecanex 1)
- UBA6 (ubiquitin like modifier activating enzyme 6)
- MAP4K4 (mitogen-activated protein kinase kinase kinase kinase 4)
- GPAT3 (glycerol-3-phosphate acyltransferase 3)
- CHD1L (chromodomain helicase DNA binding protein 1 like)
- DUSP5 (dual specificity phosphatase 5)
- ZNRF1 (zinc and ring finger 1)
- MSN (moesin)
- NAV2 (neuron navigator 2)
- RERE (arginine-glutamic acid dipeptide repeats)
- TBC1D8 (TBC1 domain family member 8)
- STC1 (stanniocalcin 1)
- RBMS3 (RNA binding motif single stranded interacting protein 3)
- STAT3 (signal transducer and activator of transcription 3)
- AMPD3 (adenosine monophosphate deaminase 3)
- ADD3 (adducin 3)
- HS2ST1 (heparan sulfate 2-O-sulfotransferase 1)
- USP47 (ubiquitin specific peptidase 47)
- AHR (aryl hydrocarbon receptor)
- UGCG (UDP-glucose ceramide glucosyltransferase)
- MT2A (metallothionein 2A)
- ADM (adrenomedullin)
- ARID3B (AT-rich interaction domain 3B)
- RNF149 (ring finger protein 149)
- ITGAV (integrin subunit alpha V)
- ADAM28 (ADAM metallopeptidase domain 28)
- GLCCI1 (glucocorticoid induced 1)
- BIRC3 (baculoviral IAP repeat containing 3)
- ARRDC3 (arrestin domain containing 3)
- ARHGAP42 (Rho GTPase activating protein 42)
- SYAP1 (synapse associated protein 1)
- NEDD4L (NEDD4 like E3 ubiquitin protein ligase)
- ANXA5 (annexin A5)
- DPYSL3 (dihydropyrimidinase like 3)
- AGFG1 (ArfGAP with FG repeats 1)

Decreased expression (100):
HSPA5, FN1, HSP90B1, VIM, CDH13, ITPR1, TMSB10, DST, ENO1, SYT1, PSD3, HMGA2, CANX, GAPDH, HDLBP, KCNMA1, DDIT3, MAML3, PTMA, AHNAK, LOX, TAS2R14, ZNF804A, SAMD9, FAM20C,
FTL, RPLP1, VCL, ASPH, FBN1, PGK1, RPS8, MECOM, SUMF1, TPT1, SQSTM1, RPL32, LMAN1, RPL35A, PARP14, HSP90AA1, GOLGA4, DPYD, INTS6, GPC6, SP100, SERPINE2, RPL34, LRMDA, RAI14,
EXOC4, IER3, EHBP1, TMSB4X, PRELID2, TTC3, DLG1, PTPRK, RPS6, LIMCH1, RPLP0, ANKIB1, EXT1, PDIA4, HSP90AB1, CACNA2D3, RPL12, SEL1L, KCTD16, KDM3A, SCD, RPS29, RACK1, KCNQ5, ARHGEF10,
TMTC1, EIF4G3, MAGI2, RPL19, MEF2A, IARS1, GRIK5, ARHGAP35, AADAC, GOLGB1, RPS24, CALR, PKM, RPS19, RAD51B, NAP1L1, LDHA, PHF3, RPL5, MAP1B, SLIT2, PAPPA, CSGALNACT1, SEC31A, ZSWIM6
